# CPC003 HCC515 24H-hydrocortisone valerate-10.0

Organism: Homo sapiens
Source: Enrichr library LINCS L1000 Chem Pert
Set type: genes differentially expressed after treatment with a drug or compound
Resource: https://clue.io/

Up-regulated or higher (111):
ABCG1, ACOX3, ADRA1A, AGO2, AGR2, ALMS1, AOX1, APBA1, APOBEC3A, APOC4, ARFIP1, ARFIP2, ARHGEF3, ARID5B, ARIH1, ASGR2, ATF4, ATP7A, ATXN10, AURKA, BCL6, BMP10, BTBD2, C11orf71, C14orf93,
C1orf35, CCL18, CD6, CERS4, CHL1, CLDN15, CLSTN3, COPZ2, COX7A2L, CYP1A1, CYP1A2, CYP2C9, CYP51A1, CYTH1, DGCR6L, DMWD, DNAJA2, DYNLL1, EDA2R, EPB41L3, EPOR, ERG, ESR1, ETF1, FRZB,
G6PC2, GABBR2, HNF4A, HNRNPF, IFRD2, IL16, IL17RC, ITGA5, ITGA6, LAP3, LGI1, LHCGR, LILRB3, LINC00115, MAMLD1, NOL3, NOLC1, NPEPL1, NPHP4, NQO2, PEG3, PHKB, PKLR, PLOD2, PLP1,
PLPP3, PLS3, PLXDC1, PLXNA1, PLXNB1, PMVK, PODXL, PRCP, RAB5A, RAP1GAP, RAP2A, RASGRF1, REEP4, RFPL2, RFX1, RGS5, RIMS2, RPA1, RPL18, RREB1, SESN1, SGF29, SIKE1, SLC14A2, SLC3A2,
SMNDC1, SOX11, SPINK2, SRGN, SRPK3, SSTR3, TMEM109, TRIM13, WIPF2, WNT7A, WSB2

Down-regulated or lower (103):
- GPATCH3 (G-patch domain containing 3)
- ABHD6 (abhydrolase domain containing 6, acylglycerol lipase)
- TM2D3 (TM2 domain containing 3)
- TGFB1 (transforming growth factor beta 1)
- ASXL2 (ASXL transcriptional regulator 2)
- NOSIP (nitric oxide synthase interacting protein)
- ADI1 (acireductone dioxygenase 1)
- AGRN (agrin)
- COL10A1 (collagen type X alpha 1 chain)
- PIGB (phosphatidylinositol glycan anchor biosynthesis class B)
- ARID4B (AT-rich interaction domain 4B)
- CREM (cAMP responsive element modulator)
- CCL5 (C-C motif chemokine ligand 5)
- SLC37A4 (solute carrier family 37 member 4)
- OGT (O-linked N-acetylglucosamine (GlcNAc) transferase)
- ATP2B3 (ATPase plasma membrane Ca2+ transporting 3)
- ATP6V0C (ATPase H+ transporting V0 subunit c)
- IL27RA (interleukin 27 receptor subunit alpha)
- GAPDH (glyceraldehyde-3-phosphate dehydrogenase)
- ARID1A (AT-rich interaction domain 1A)
- CYLD (CYLD lysine 63 deubiquitinase)
- DCAF11 (DDB1 and CUL4 associated factor 11)
- WWC2 (WW and C2 domain containing 2)
- CEP76 (centrosomal protein 76)
- CMAS (cytidine monophosphate N-acetylneuraminic acid synthetase)
- BICD1 (BICD cargo adaptor 1)
- TIMM17B (translocase of inner mitochondrial membrane 17B)
- KIF18B (kinesin family member 18B)
- NUS1P3 (NUS1 pseudogene 3)
- ASMT (acetylserotonin O-methyltransferase)
- NPR2 (natriuretic peptide receptor 2)
- FGFR2 (fibroblast growth factor receptor 2)
- SNX6 (sorting nexin 6)
- IGFALS (insulin like growth factor binding protein acid labile subunit)
- GM2A (ganglioside GM2 activator)
- INHBE (inhibin subunit beta E)
- CDKN2D (cyclin dependent kinase inhibitor 2D)
- ARSD (arylsulfatase D)
- GPR22 (G protein-coupled receptor 22)
- BCLAF1 (BCL2 associated transcription factor 1)
- TFAP2A (transcription factor AP-2 alpha)
- CTNNAL1 (catenin alpha like 1)
- COCH (cochlin)
- PUF60 (poly(U) binding splicing factor 60)
- ULK2 (unc-51 like autophagy activating kinase 2)
- SNHG20 (small nucleolar RNA host gene 20)
- NOS3 (nitric oxide synthase 3)
- INO80B (INO80 complex subunit B)
- XPNPEP2 (X-prolyl aminopeptidase 2)
- TCERG1 (transcription elongation regulator 1)
- FAM149B1 (family with sequence similarity 149 member B1)
- MVB12B (multivesicular body subunit 12B)
- ZC2HC1C (zinc finger C2HC-type containing 1C)
- RAC2 (Rac family small GTPase 2)
- SEC63 (SEC63 protein translocation regulator)
- BIN3 (bridging integrator 3)
- CLEC4M (C-type lectin domain family 4 member M)
- GPR161 (G protein-coupled receptor 161)
- LHX1 (LIM homeobox 1)
- ASB1 (ankyrin repeat and SOCS box containing 1)
- IFT74 (intraflagellar transport 74)
- APOA1 (apolipoprotein A1)
- APOBEC3G (apolipoprotein B mRNA editing enzyme catalytic subunit 3G)
- DNASE1L1 (deoxyribonuclease 1 like 1)
- ATRX (ATRX chromatin remodeler)
- IGLV6-57 (immunoglobulin lambda variable 6-57)
- COX7C (cytochrome c oxidase subunit 7C)
- ARHGAP35 (Rho GTPase activating protein 35)
- COL16A1 (collagen type XVI alpha 1 chain)
- TRAPPC6A (trafficking protein particle complex subunit 6A)
- IFRD1 (interferon related developmental regulator 1)
- RECK (reversion inducing cysteine rich protein with kazal motifs)
- HNRNPH2 (heterogeneous nuclear ribonucleoprotein H2)
- DDB1 (damage specific DNA binding protein 1)
- ST6GALNAC2 (ST6 N-acetylgalactosaminide alpha-2,6-sialyltransferase 2)
- HUS1 (HUS1 checkpoint clamp component)
- GZMK (granzyme K)
- EHD3 (EH domain containing 3)
- ANKRD2 (ankyrin repeat domain 2)
- TPI1 (triosephosphate isomerase 1)
- CPNE6 (copine 6)
- COL11A1 (collagen type XI alpha 1 chain)
- KIF22 (kinesin family member 22)
- OXCT1 (3-oxoacid CoA-transferase 1)
- ARF6 (ARF GTPase 6)
- GPC4 (glypican 4)
- CD36 (CD36 molecule (CD36 blood group))
- CYP3A43 (cytochrome P450 family 3 subfamily A member 43)
- ARFGAP1 (ARF GTPase activating protein 1)
- ATP5F1D (ATP synthase F1 subunit delta)
- BTBD7 (BTB domain containing 7)
- ITCH (itchy E3 ubiquitin protein ligase)
- CCHCR1 (coiled-coil alpha-helical rod protein 1)
- EHMT1 (euchromatic histone lysine methyltransferase 1)
- BICD2 (BICD cargo adaptor 2)
- ITIH4 (inter-alpha-trypsin inhibitor heavy chain 4)
- CHRNA4 (cholinergic receptor nicotinic alpha 4 subunit)
- NR3C1 (nuclear receptor subfamily 3 group C member 1)
- FDFT1 (farnesyl-diphosphate farnesyltransferase 1)
- RAB27A (RAB27A, member RAS oncogene family)
- ATAD2 (ATPase family AAA domain containing 2)
- DCAF8 (DDB1 and CUL4 associated factor 8)
- PROS1 (protein S)
